Set: BAS-00594560
Species: Homo sapiens
Database: Enrichr library LINCS L1000 Chem Pert Consensus Sigs
Set type: genes differentially expressed after treatment with a drug or compound
Resource: https://maayanlab.cloud/sigcom-lincs/#/Download

Up-regulated or higher (249):
CLU, ZNF721, PLK1, EREG, CCNA2, ZMIZ1, NRCAM, FCGBP, SERPINB2, S100A8, PITX1, OLFM1, AP1S2, PHLDA2, LAMB1, CXCL1, GPX3, ADRB2, MYL4, TAGLN3, TYROBP, LCN2, PLAC8, NFKBIE, AKR1C3,
MEIS1, PLCB3, CDH17, PEG3, GPA33, AKR1C1, CES1, KLHL9, HSPA5, NUP85, APOB, EML1, DACT1, FGFBP1, DEGS1, TRIM16, TLE2, TOR1A, TIMM22, HNRNPA2B1, JARID2, TNFRSF11B, MATN2, RBPMS, AKR1B10,
BOP1, CDV3, CD1D, PCP4, RPIA, SERPINE2, NID2, CEACAM5, HNRNPH1, KLK8, FXYD5, TFPI2, CITED2, GABRE, JMJD6, PCDH9, LYPD1, PRPF8, UGT2B17, CD38, MGLL, ID1, TXNDC9, CCL20, SLC35G2,
WWTR1, KIT, SOX11, STEAP1, TMOD1, MAPRE1, CXCL12, RARRES1, IER3IP1, WNT5A, WT1, BMP6, IFRD2, ALDH3A1, PLA2G2A, GNG11, AKR1C2, SMTN, SMC1A, RGS3, ADGRG2, FKBP14, JAM3, TIMP4, POLG2,
PDIA3, IARS2, COL14A1, MMP10, RBP4, REEP1, MEOX2, HOXC6, IGLL1, TNFAIP3, PUF60, FOSB, PLOD2, IGFBP2, ROBO1, DEPTOR, SMAD7, DLC1, CYTL1, ALDOA, LYZ, YBX1, VASH1, CXCL3, CNMD,
RRP12, CEACAM7, ACTC1, DCPH1, NEFH, TFF1, MPO, MFSD1, REG1A, STC1, HAUS2, CDR2L, DSE, ALDH1A3, CORO1A, RAD23B, APOA1, TRIM28, NYNRIN, ALDH2, FABP1, G0S2, HMGB2, CAV1, IL15,
LIPG, TXN, EMP2, NLGN4X, CFH, MARCKS, EPHB2, ESR1, LAPTM4B, PTBP1, AGO2, CBX5, KCNE4, TUBB3, SYNDIG1, PTGIS, CTSG, ATP5F1A, DES, LMAN2L, BNC2, NRG1, DEFA6, MTDH, SEMA4C,
GTF2IRD1, ZDHHC14, VPS28, CDC25B, CCT8, HAPLN1, ENPP1, DNMT3B, SRPX2, UGDH, DUOX2, TNMD, PGLS, THBS4, TENT5A, RBP1, CILP, CAND2, CXCL6, COMP, ABCC3, ODC1, EDF1, PCK1, ENO3,
USP7, NUP62, HOXD1, INSM1, NR1I2, COL2A1, NR2F6, PCSK1, MMP3, ITGB3, CSGALNACT1, RSU1, DEFA5, PRUNE2, BIN1, ATP10B, TUBB4B, HPGDS, SUV39H1, PBX3, TYMS, PNN, MRPL58, ACKR3, GMPS,
REG3A, PPP1R13B, AOPEP, PTGES3, ACTA1, EPHA3, LEFTY1, MUC2, U2AF1, PTTG1, VDAC1, HP, IL1B, CLIP3, MAN2B1, ITM2A, KYNU, ASS1, CHAC1, ANP32B, TBCB, POLR2I, BASP1, EEF1D

Down-regulated or lower (245):
GPRC5A, EPCAM, IKZF1, RABGAP1L, COG5, MPC2, DGKA, SLC31A2, GUCY1A1, HERPUD1, CHN1, FKBP11, TACSTD2, SLC47A1, OXCT1, MXRA7, GPR65, TGFBR3, KIFAP3, ICAM1, KIAA0040, ZNF107, MT1E, DLX5, KCNN4,
TIMP3, ACAT1, PAPSS2, IFI44L, RASGRP1, EIF2AK1, KRT5, IFIT1, SH3BGRL, ETNPPL, KRT14, COL5A2, CAPN2, DAZAP2, DNAJA3, KRT19, THBS2, P2RY14, MARCKSL1, SEC14L1, LGALS3, CTSK, WIF1, PDE2A, CST6,
KRT23, EGFL6, SOAT1, SERPINA3, TNFSF10, C4BPA, PRKAR2B, INHBB, SFRP1, PRSS8, CD59, STK39, FOXC1, QPCT, PLXNA1, BSDC1, TJP2, LUM, IL17RB, IRF9, SPON2, OAT, SOD2, LTF, AIM2,
REXO2, IRF7, RRAS2, RIPOR2, ABCG1, A2M, RAB25, MSMB, ANO1, PLCB1, NSFL1C, MT1G, FASTKD5, TRIM2, RNASET2, CAST, NUPR1, IRS2, SLC19A2, FHL2, CTSH, SHTN1, MYBPC1, ADAM8, TUBA1A,
MX2, ERBIN, GLUL, PLEKHA1, HSPA1A, ENO2, KRT6A, CASP8, RHOC, ARID4B, CRYBG1, SORBS2, SLC16A6, NME3, CCN1, OSBPL8, SFTPD, LEF1, GABRP, IL1R2, ASPN, RPS4Y1, FKBP5, SERPINA5, DKK3,
MGST3, ZNF331, S100A2, TFPI, CYB5R2, NTRK2, CCDC91, FEZ1, PRKD3, IL32, SCGB2A2, IFI6, SH3GLB2, FOLR1, NDRG2, IGF2BP3, NRGN, GLUD2, TRIM29, OPTN, PLIN2, ISG20, SFTPB, COPS7A, EZR,
IFI27, ERBB4, RAB11FIP1, ARHGEF3, ECM1, KRT15, COL6A2, SLC15A2, KRT7, XAF1, MLF2, ASAP1, SDC4, PGGHG, KRT17, MBOAT7, CACNA1D, POSTN, APLP2, ANXA10, ECI2, VTCN1, FXYD3, ELF5, SERPINA1,
SNX10, CADM1, SERHL2, EMP1, OAS2, THEMIS2, MAOB, RFNG, TAGLN2, MMP7, NT5E, GLUD1, MAGEB2, CXCL14, FXYD2, PIP, DHRS2, TCEAL9, SFTPA2, NFATC3, APOD, TLR4, JAK2, CHEK1, MSX1,
SDCBP, HACD3, HMOX1, SLC6A8, CYB5A, CLDND1, S100A10, CLDN8, CX3CL1, PROM1, RAMP1, AQP4, HMGCS1, SLC2A3, GALNT3, CD9, ITGB4, DRAM1, TXNIP, MMP11, MX1, DNAJB9, GLRX, CNN3, ACSL1,
SLC16A1, ALOX15B, STX3, RGS2, WDR13, PDE4B, SOX9, MME, CCL18, DEPP1, GDF15, ARL6IP5, SULT1C2, ACTN1, TM7SF2, SFTPC, LMO3, AQP3, NEDD9, RCAN1
